Organism: Homo sapiens
Source: Enrichr library LINCS L1000 Chem Pert
Set type: genes differentially expressed after treatment with a drug or compound
Resource: https://clue.io/

Up-regulated or higher (62):
ABCA4 ABCC6 ACTL7A ADH5 AFF1 AGL AKR1C1 AP3S2 APC2 APOA1 ARHGAP19 ARHGAP22 ARHGAP35 ASIC2 ASPH ATP5F1D BBIP1 BIRC2 CACNA1I CBLB CD300A CD3E CEP76 CEP83 COLGALT2
CPD CTNNA1 CYSLTR2 DCAF11 DCK DYNC1LI2 ECD ERAL1 ERG FAIM FLJ42627 FMO2 FRZB GADD45B GAR1 GHR GNL2 GRN GTF2H3 IL6ST IPO7 JPT2 LINC00574 NKAPD1 NPAS1
PEX1 PPP2R5D RFX5 STIMATE TLCD3A TLR5 TOP2A TRIM13 ZC3H7B ZNF148 ZNF821 ZNF83

Down-regulated or lower (20):
- AHCYL2 (adenosylhomocysteinase like 2)
- ANGPT2 (angiopoietin 2)
- ARPC2 (actin related protein 2/3 complex subunit 2)
- CAPZA2 (capping actin protein of muscle Z-line subunit alpha 2)
- CCNC (cyclin C)
- CDK17 (cyclin dependent kinase 17)
- COX5A (cytochrome c oxidase subunit 5A)
- DDR1 (discoidin domain receptor tyrosine kinase 1)
- DNAI2 (dynein axonemal intermediate chain 2)
- EMC8 (ER membrane protein complex subunit 8)
- GPATCH3 (G-patch domain containing 3)
- GYG2 (glycogenin 2)
- IL6ST (interleukin 6 cytokine family signal transducer)
- KCND3 (potassium voltage-gated channel subfamily D member 3)
- NPRL3 (NPR3 like, GATOR1 complex subunit)
- PAH (phenylalanine hydroxylase)
- TAOK2 (TAO kinase 2)
- TFDP1 (transcription factor Dp-1)
- XK (X-linked Kx blood group antigen, Kell and VPS13A binding protein)
- ZNF443 (zinc finger protein 443)

Gene set: CPC007 MCF7 6H-ncgc00183412-01-10.0
